# ROCK1 knockdown 96h A375

Organism: Homo sapiens
Source: Enrichr library L1000 Kinase and GPCR Perturbations
Set type: genes differentially expressed after knockdown, knockout, mutation or overexpression of the named gene
Resource: https://clue.io/

Up-regulated or higher (300):
MARK4, H4C7, ZBED4, KIAA1549L, FSHR, MICAL3, KIR2DL4, C1QTNF1, FOXP3, ARHGAP6, CKMT2, RARS2, DAPP1, GJC2, CYRIA, RECQL5, COBL, ZKSCAN5, ADRB2, ST3GAL5, CYP46A1, CXCR6, NUDT13, COQ8B, CD209,
OR7C1, TARS2, QRSL1, CLEC16A, ADRA1A, N4BP2L2-IT2, GPR45, SLC18A3, CYRIB, RPS6KA5, LUZP4, EML2, GLI2, NEU2, IFT74, TFIP11, SMARCA2, CMKLR1, TEX41, CEBPD, CLIC2, ZNF280B, IL1RAPL2, CAMK2B, NUCB1,
GPR21, ARMCX5, MATN1, ZXDB, GRB10, CD40, MED25, QPCTL, TANC2, FTO, PBOV1, CFHR4, CTAGE1, SUGP2, FARP1, KRT75, FOXK2, NEUROG2, DAZAP2, URB1, ZNF250, CD86, CTDP1, GOLGB1, MKKS,
CLCA1, FLJ11292, CHRNB4, LBX1, C5AR2, DCLRE1C, ZIC4, GRK1, MOGAT2, TRIB1, TBX4, CADM3, NPEPL1, LOC100506469, IL25, FRAS1, USP20, GYS2, MYBPC3, PHF3, HEXA-AS1, SCN8A, KCND1, LRIG2, MARCHF6,
GAB1, RLBP1, FZD10, TENT5A, ZNF518A, POM121L2, PPP1R10, DRD3, XYLB, GSTZ1, LOC1720, PAX3, ITGAV, SARDH, COL4A1, KLHL35, SLC6A7, RWDD2A, TTC12, USP7, FOXD2, LOC646934, ADCYAP1R1, CBX6, MED9,
PCDH11Y, WDR73, OGA, ANGPTL3, TSPY1, IL2RA, SSTR3, USP15, PQBP1, BTRC, FZD6, TAL1, SNX1, H2AC6, RPGR, ATP8A2, TCFL5, CEBPA, SPDEF, RNF24, PRO2012, KCTD20, STAM2, CD1B, KCTD17,
SNX16, KCNJ5, XCR1, ZNF75D, SHOX, KLF17P1, ADGRB1, NPHP1, SNX29P2, LOC100506571, LPAL2, TJP3, CFAP74, SLC6A5, GRM5, LOC100507424, ADAMTS12, PSG11, LTA4H, METTL8, FGFR4, IFT88, TAS2R8, PTAFR, CCDC7,
KCNQ4, GRIK2, FCGR1A, PDCD6, GPR162, BCAP29, ENTPD1, RGS7, KLHL24, LOC100505960, GCC1, H2AZ2, A4GALT, IFT27, ANXA2P1, APOF, ATP6V1C1, STAG3L1, PDCD1LG2, KIR2DS4, RAP1GAP, RPS2P45, GIN1, DNAH2, OSBPL10,
GPR31, ADCY1, PILRB, TPSD1, OR7A5, QTMAN, VPS53, COL13A1, PIK3R4, CYP11B1, DRC9, DIPK2B, LCOR, RANBP17, MCCC2, KLHL4, EDN3, B3GALT1, CHST5, COL5A1, TAC3, SLC17A5, OLR1, KCNA1, TRIP11,
RIOK3, FLJ42627, ADAM10, CHRNA6, SIPA1L3, ERCC4, AGBL3, LDB3, CASP2, UGT2B17, PRKACG, CDR1, ZSWIM1, KCNQ3, PACS1, GPER1, TAAR5, CCDC106, LOC157562, LOC100131825, POLR1HASP, TBX1, ADTRP, ZNF7, DNAI4,
FRMPD4, RMND1, ZNF407, NSUN5P2, RRAS, ZNF221, CYP4A22, SMARCAL1, TFB1M, GUCA2B, KCNJ14, MTM1, GPR176, FBXW10B, OCLM, FARS2, THRB, DUSP22, RGS14, MARCHF1, ORC2, PEX5L, KLHL27, TEX13B, SYK,
TTLL5, NOX3, PPIEL, KLKB1, SENP5, ZNF440, TBX2, GNG13, MON2, PICALM, ADAMTS13, FGF5, AOC4P, TMEM143, AXIN1, STK4, NEBL, TOP6BL, MYO7B, MCF2L2, H2AC4, GOLGA6A, MAP3K4, BIRC2, MGAT4A

Down-regulated or lower (300):
IGHA1, GPR137B, TEDAR, KIF1C, MRM1, TBC1D22B, DERL2, FBXW7, CRYGC, EHMT1, PLK3, HSD17B11, SUMO1, TAPT1, DNMT1, KRT84, TMEM8B, GLT8D1, TMEM97, ENSA, PPP2R5A, G6PC1, PARN, MPZ, KATNB1,
CDC25A, PPIA, TMPO, BAD, EEF1A1, SLC6A20, HEMK1, TMEM11, UQCC1, BARX2, MPV17, RPS25, METTL1, KIR3DL1, NOC2L, STK11, CDKL5, NCKIPSD, ARL5A, LMAN2, TIMM17A, CTRL, SLC16A4, CENPS, CPNE6,
ZNF132, LGALS14, NDUFA9, AAAS, LGI1, PPP1R8, NDUFAB1, PTTG3P, NDC1, ONECUT2, C12orf43, FDPS, IAPP, MST1L, PTPRA, RAP1GDS1, PHB2, NDUFA8, PPP2R2B, NAGLU, SAA3P, B3GNT2, CHML, ULK4, IRF3,
GRIK4, AURKC, CRYGB, KISS1, ANO2, TGFB1, MED28, HMOX2, TOLLIP, DHFR, E2F8, SLC17A2, AQP6, JAK3, HTR1D, RAB14, DAZAP1, ALG12, TRIB3, ANKS1A, PPP2CA, CAMKV, FKBP10, DDT, RPL9,
LOC157627, HBD, IMPG2, PCSK7, NAA60, PNLIP, RIOX1, KIFC1, ENOPH1, KRT37, SLC35B1, H3C7, NBEAL2, TAF6, USP27X, RPS15A, DDRGK1, CHAT, ALG8, PDPR, COXFA4, MYH2, CHD8, TELO2, SS18L2,
RPS24, SCNN1D, TOR1A, GPR107, GRWD1, EML3, GET3, IFFO1, ILKAP, GNAS, DKFZP434A062, HADHA, UBL4A, P2RX2, OR10C1, DRG1, PKP4, INCENP, BLVRA, THTPA, TXLNGY, PLEKHM1, TOPBP1, NCLN, DISC1,
SLC25A11, TMEM109, RASSF8, PKMYT1, KLHL36, SCCPDH, STUB1, COMMD4, TRMT5, NHLH2, DPAGT1, OMP, TRPC7, SLC36A1, SDHB, VTI1B, H4C1, RPL41, ATP5MG, SCYL3, GFER, ERCC6L, AFG2B, PGRMC1, RPL22,
LOC100129250, CA5B, SUZ12, SLC5A4, TMEM106C, GDAP1L1, MYO1F, RAB36, SLC22A17, IQCC, SDR39U1, ADAM18, SYNC, ITGB5, PRKCG, RHO, HAPLN1, CPS1-IT1, CTRC, VAMP5, CBX5, RPL30, RTEL1, PLIN1, FOXA1,
YIF1B, RAD23B, ADCY8, ABCD4, SNAPC5, NDUFB1, ANKRD27, MRPL11, NMRK2, NDUFC1, AGBL5, PLEKHA5, MRPL42, ARHGEF15, SREBF2, TSNAX, TUBA1C, VPS45, RPN2, SNHG20, ANP32CP, PDX1, ZBTB25, RAPGEF2, MFAP3L,
MRPL22, PRDM8, SV2A, PIN1P1, C13ORF41, KRTAP2-4, DNAJC9, BMP15, ATG9A, F12, ARFIP2, RBBP8, LMBR1L, S100A13, PCDHA9, RARG, INS, FAM3A, LAD1, JAK1, EXOSC2, NDUFB6, ONECUT1, SLC6A6, CYTH1,
PANK4, FCN2, HMGN2, NUDT2, CDT1, MRPL33, NKAIN1, GPKOW, KLF11, ASMT, RORA, GRIK3, SOAT2, MAPRE3, PAGE1, KCTD15, CLPTM1, GNG11, ST8SIA2, ATF6B, ASF1B, CELA2A, H3C1, SLC25A20, RPS13,
HCFC2, COX4I1, PDLIM5, HEATR3, TNP1, PPP5C, CHCHD3, SIPA1, TUBA1B, RPL23A, PNLIPRP1, BIRC5, FAM50A, RCC1L, NKX6-1, CCND3, CD3G, MAFK, MYCNOS, RPS6, ZNF821, CEBPZ, EXT1, ACE, IFNW1
